Osimertinib (mesylate)_Hs 766T
Homo sapiens, Harmonizome dataset Tahoe Therapeutics Tahoe 100M Perturbation Atlas

Osimertinib (mesylate) perturbation in Hs 766T cell line (Tahoe Therapeutics)

Set type: drug perturbation
Association: gene-drug perturbation associations by differential expression of gene following drug perturbation
Measurement: gene expression by RNA-seq

Increased expression (100):
TIMP3 B2M FTH1 PTMA MT2A CLU MSN TMSB4X MYH9 RPS6 KRT17 RPS3 ENO1 ATP2B4 RPS19 PCDH1 HSP90AB1 IFITM3 SRRM2 IFITM1 FTL TXNIP IFIT2 RPS12 POTEF
RPLP2 EEF2 RPL11 PLS3 PPDPF RPS8 LMO7 TMSB10 SFTPA2 ARRDC3 YBX1 RPL12 PRRC2C PGK1 KCNMA1 RPS13 BNIP3L ALCAM PCBP2 HDGF IFI6 HSP90AA1 PALM2AKAP2 IFIT3 KTN1
ZFP36L1 TPM3 S100A11 PPP1R15A DHFR RPL37 RPS2 ENO2 HLA-A EIF1 SLK LDHA ADM RPL21 PSMA7 RCOR1 CD9 CSTB TGM2 CALB1 IFI44L RPS14 TPI1 SET XPO1
P4HA1 IFI27 VEGFA RPLP1 RPL37A RPL3 RACK1 GOLGA4 INPP4B CNRIP1 RPL36 LUZP1 CAP1 SH3BGRL3 S100A9 BHLHE40 PTP4A2 RPL31 CAV2 NPM1 PICALM APLP2 MKI67 CTSB MT1X

Decreased expression (100):
CD55, IL1RAPL1, TRIO, PRELID2, HSPA5, RIN2, KIAA1217, FOXO1, OSMR, DPYD, HSD17B2, CEMIP, MTSS1, ADAMTS16, NRG1, FLNB, PHLDB2, NEK7, FOXP1, AOPEP, SMAD3, ASPH, NDRG1, SEC31A, DCBLD2,
NAMPT, MYOF, ANKRD10, PTPN13, BMAL2, ARFGEF2, ITGA2, RICTOR, EMP1, ITGBL1, NRCAM, DOCK5, NT5C2, RBM39, NDE1, AHNAK, ITCH, NRIP1, COG5, DHRS3, GRB10, DDX17, PARP4, MARCHF6, GPRC5A,
DLG1, ARHGAP29, EXOC6B, HSPG2, HM13, SMYD3, CAV1, PTK2, UBE2V1, OSBPL3, OGA, ARF1, MBNL2, MBD5, HYCC2, LOC112694756, RPS6KA3, ARL6IP1, SBF2, GNAS, PAN3, ANKIB1, NIBAN2, SLC9A8, DOCK9,
ITFG1, RPS24, NBAS, TRPC4AP, ZNF217, SEC24D, AP3B1, SEMA4B, ZNFX1, TMEM263, LOXL2, TNFRSF10D, CD44, NHS, IER3, B4GALT5, NFIA, SLC25A37, GAPDH, SPATS2L, PDE4D, ALDH1A3, BZW1, SDCBP, EFNA5
